CRCGN016_MCF10A.TP53.M_24H:B11
Homo sapiens, Harmonizome dataset Carcinogenome Chemical Perturbation Carcinogenicity Signatures

chrysene 31.07 um perturbation at 24 h in MCF10A.TP53.M (Carcinogenome)

Set type: small molecule perturbation
Association: gene-small molecule perturbation associations by differential expression of gene following small molecule perturbation
Measurement: gene expression by L1000 assay

Increased expression (56):
RPL39L RELB INPP4B ST6GALNAC2 FGFR4 ACLY ACAA1 KIF5C EPHB2 TOR4A TLCD3A TBXA2R CLIP2 POMGNT1 ZNF197 RNF19B PACSIN3 UNC13D MTMR11 PRSS21 ASAP3 IKBKE IL32 WFDC1 ABL1
PEX6 STRN4 MEST RAMP3 RFXANK PGPEP1 ATAD3A BCL3 ARAP3 SNCA CNTNAP1 NELFB DTX2 SH3BP1 MRGBP ATP13A2 TBC1D13 IFT88 MARCKSL1 PRAME BIK SRC DPF3 PPM1F CLNS1A
SRRD PKIG SIPA1 GLI1 TRAF3 MAP3K6

Decreased expression (64):
ADI1, NLRP4, PGAM4, DNAJA3, HMG20B, DIPK1A, TUBB6, ATF5, CAPN2, RPA3, TEX10, TIMP1, KRT14, HSPA1A, THAP11, THNSL1, BBS10, ANXA2, MDH1, LAPTM4A, MRPL18, MSN, TM9SF2, BTAF1, COX15,
GHITM, UNC50, ZBED8, MAP2K1, RPS27A, LPGAT1, PSME1, CRADD, PIGF, PPP2R3C, PGK1, SLC25A5, CPEB3, USO1, MOCS2, XPNPEP1, SLC25A28, F9, PDSS2, PUS3, PIH1D1, HADH, FBXO21, RPP30, DECR1,
PSMD6, NDUFB4, BLTP3B, TMBIM6, UBE2W, MARCHF5, SOX3, NUDT9, CTSO, VAMP7, CCL22, GOLT1A, BANP, IFIT5
